Set: CPC015 MCF7 6H-erythromycin-10.0
Species: Homo sapiens
Database: Enrichr library LINCS L1000 Chem Pert
Set type: genes differentially expressed after treatment with a drug or compound
Resource: https://clue.io/

Up-regulated or higher (26):
ALG12, AOX1, ATN1, ATXN1, CDV3, CTRB2, DAPK1, DKFZP434A062, DPM3, GRIN1, H2BC8, KRIT1, LDHC, MAP2K2, MEIS3P1, MT1G, MTCL1, MTMR7, NABP2, NBR1, NCR3, PPP1R14B, PPP2R5D, RFX1, SLC38A6,
SLC3A2

Down-regulated or lower (17):
- DNAH3 (dynein axonemal heavy chain 3)
- C2orf68 (chromosome 2 open reading frame 68)
- CCDC25 (coiled-coil domain containing 25)
- SPDL1 (spindle apparatus coiled-coil protein 1)
- BCL7A (BAF chromatin remodeling complex subunit BCL7A)
- COL4A6 (collagen type IV alpha 6 chain)
- COL11A2 (collagen type XI alpha 2 chain)
- KANSL1L (KAT8 regulatory NSL complex subunit 1 like)
- CLTA (clathrin light chain A)
- BMP1 (bone morphogenetic protein 1)
- ATP5PO (ATP synthase peripheral stalk subunit OSCP)
- ASPH (aspartate beta-hydroxylase)
- EIF3A (eukaryotic translation initiation factor 3 subunit A)
- EPS8L2 (EPS8 signaling adaptor L2)
- IFRD1 (interferon related developmental regulator 1)
- ACTL8 (actin like 8)
- HUWE1 (HECT, UBA and WWE domain containing E3 ubiquitin protein ligase 1)
